CPC006 NCIH596 6H-ym-155-0.31
Homo sapiens, Enrichr library LINCS L1000 Chem Pert

Set type: genes differentially expressed after treatment with a drug or compound
Resource: https://clue.io/

Up-regulated or higher (118):
- PLP1 (proteolipid protein 1)
- URI1 (URI1 prefoldin like chaperone)
- CRELD2 (CRELD disulfide isomerase 2)
- CASP6 (caspase 6)
- CARMIL1 (capping protein regulator and myosin 1 linker 1)
- EIF1AX (eukaryotic translation initiation factor 1A X-linked)
- UBE2C (ubiquitin conjugating enzyme E2 C)
- C5 (complement C5)
- KIF5C (kinesin family member 5C)
- HNRNPAB (heterogeneous nuclear ribonucleoprotein A/B)
- SIKE1 (suppressor of IKBKE 1)
- ADH5 (alcohol dehydrogenase 5 (class III), chi polypeptide)
- SPINK2 (serine peptidase inhibitor Kazal type 2)
- SPN (sialophorin)
- HERC6 (HECT and RLD domain containing E3 ubiquitin protein ligase family member 6)
- PPARG (peroxisome proliferator activated receptor gamma)
- TRIM13 (tripartite motif containing 13)
- RIMS2 (regulating synaptic membrane exocytosis 2)
- RBMS1 (RNA binding motif single stranded interacting protein 1)
- PHKB (phosphorylase kinase regulatory subunit beta)
- RFX1 (regulatory factor X1)
- SLC30A10 (solute carrier family 30 member 10)
- P2RY13 (purinergic receptor P2Y13)
- PTPRF (protein tyrosine phosphatase receptor type F)
- KARS1 (lysyl-tRNA synthetase 1)
- SLC29A1 (solute carrier family 29 member 1 (Augustine blood group))
- CLDN7 (claudin 7)
- PODXL (podocalyxin like)
- EN1 (engrailed homeobox 1)
- ATG12 (autophagy related 12)
- CEP76 (centrosomal protein 76)
- ADAMTS7 (ADAM metallopeptidase with thrombospondin type 1 motif 7)
- NABP1 (nucleic acid binding protein 1)
- ARHGAP33 (Rho GTPase activating protein 33)
- HDGFL3 (HDGF like 3)
- ATXN10 (ataxin 10)
- FMO2 (flavin containing dimethylaniline monoxygenase 2)
- CCDC81 (coiled-coil domain containing 81)
- JPT2 (Jupiter microtubule associated homolog 2)
- UBE3C (ubiquitin protein ligase E3C)
- POLR3F (RNA polymerase III subunit F)
- SSTR3 (somatostatin receptor 3)
- CYP51A1 (cytochrome P450 family 51 subfamily A member 1)
- BCLAF1 (BCL2 associated transcription factor 1)
- CACNA1G (calcium voltage-gated channel subunit alpha1 G)
- GZMA (granzyme A)
- SPPL2B (signal peptide peptidase like 2B)
- CHRNA9 (cholinergic receptor nicotinic alpha 9 subunit)
- ASB9 (ankyrin repeat and SOCS box containing 9)
- UBQLN2 (ubiquilin 2)
- SRC (SRC proto-oncogene, non-receptor tyrosine kinase)
- FBXL12 (F-box and leucine rich repeat protein 12)
- CDC40 (cell division cycle 40)
- BTBD3 (BTB domain containing 3)
- DMAC2 (distal membrane arm assembly component 2)
- AMPH (amphiphysin)
- NFX1 (nuclear transcription factor, X-box binding 1)
- ARHGAP35 (Rho GTPase activating protein 35)
- BRAP (BRCA1 associated protein)
- UTP14A (UTP14A small subunit processome component)
- HNF4G (hepatocyte nuclear factor 4 gamma)
- SRGN (serglycin)
- AQP1 (aquaporin 1 (Colton blood group))
- TMCO1 (transmembrane and coiled-coil domains 1)
- PLS3 (plastin 3)
- FAM13B (family with sequence similarity 13 member B)
- TCP10L3 (t-complex 10 like 3 (pseudogene))
- CEP57 (centrosomal protein 57)
- SQLE (squalene epoxidase)
- HDAC6 (histone deacetylase 6)
- PLSCR4 (phospholipid scramblase 4)
- RNASEH2A (ribonuclease H2 subunit A)
- RFPL2 (ret finger protein like 2)
- PLOD2 (procollagen-lysine,2-oxoglutarate 5-dioxygenase 2)
- PLXNA1 (plexin A1)
- CD44 (CD44 molecule (IN blood group))
- FXR1 (FMR1 autosomal homolog 1)
- CEP83 (centrosomal protein 83)
- CA4 (carbonic anhydrase 4)
- NQO2 (N-ribosyldihydronicotinamide:quinone dehydrogenase 2)
- ERBIN (erbb2 interacting protein)
- CCL25 (C-C motif chemokine ligand 25)
- ATP11A (ATPase phospholipid transporting 11A)
- CALU (calumenin)
- SOD2 (superoxide dismutase 2)
- AP2S1 (adaptor related protein complex 2 subunit sigma 1)
- STX16 (syntaxin 16)
- ITGA4 (integrin subunit alpha 4)
- ARID1A (AT-rich interaction domain 1A)
- MOG (myelin oligodendrocyte glycoprotein)
- AMDHD2 (amidohydrolase domain containing 2)
- ARL6IP1 (ARL6 interacting reticulophagy regulator 1)
- SERPINB3 (serpin family B member 3)
- VIPAS39 (VPS33B interacting protein, apical-basolateral polarity regulator, spe-39 homolog)
- BAZ2A (bromodomain adjacent to zinc finger domain 2A)
- ITIH4 (inter-alpha-trypsin inhibitor heavy chain 4)
- INHBE (inhibin subunit beta E)
- ATP2B1 (ATPase plasma membrane Ca2+ transporting 1)
- TCERG1 (transcription elongation regulator 1)
- ELAC2 (elaC ribonuclease Z 2)
- RGS5 (regulator of G protein signaling 5)
- ERC2 (ELKS/RAB6-interacting/CAST family member 2)
- MNAT1 (MNAT1 component of CDK activating kinase)
- SH3BP5 (SH3 domain binding protein 5)
- POP5 (POP5 ribonuclease P/MRP subunit)
- FAM149B1 (family with sequence similarity 149 member B1)
- LDAH (lipid droplet associated hydrolase)
- EPOR (erythropoietin receptor)
- CASP10 (caspase 10)
- CTRB2 (chymotrypsinogen B2)
- SLC22A1 (solute carrier family 22 member 1)
- GYS1 (glycogen synthase 1)
- PLXDC1 (plexin domain containing 1)
- PLSCR2 (phospholipid scramblase 2)
- BZW1 (basic leucine zipper and W2 domains 1)
- CAPN10 (calpain 10)
- AKR1B1 (aldo-keto reductase family 1 member B)
- FUBP1 (far upstream element binding protein 1)

Down-regulated or lower (71):
- ABI2 (abl interactor 2)
- ACOX1 (acyl-CoA oxidase 1)
- AKR1C3 (aldo-keto reductase family 1 member C3)
- ALDH9A1 (aldehyde dehydrogenase 9 family member A1)
- ALDOA (aldolase, fructose-bisphosphate A)
- APC2 (APC regulator of Wnt signaling pathway 2)
- APOE (apolipoprotein E)
- ARHGAP26 (Rho GTPase activating protein 26)
- ATXN1 (ataxin 1)
- BABAM2 (BRISC and BRCA1 A complex member 2)
- BIRC5 (baculoviral IAP repeat containing 5)
- BLMH (bleomycin hydrolase)
- C14orf93 (chromosome 14 open reading frame 93)
- CASKIN2 (CASK interacting protein 2)
- CASP2 (caspase 2)
- CCL18 (C-C motif chemokine ligand 18)
- CCL5 (C-C motif chemokine ligand 5)
- CDK16 (cyclin dependent kinase 16)
- CLEC1B (C-type lectin domain family 1 member B)
- CSTF1 (cleavage stimulation factor subunit 1)
- CTNNA1 (catenin alpha 1)
- DAXX (death domain associated protein)
- DICER1 (dicer 1, ribonuclease III)
- DIPK2B (divergent protein kinase domain 2B)
- DSC3 (desmocollin 3)
- DUSP6 (dual specificity phosphatase 6)
- DYRK1B (dual specificity tyrosine phosphorylation regulated kinase 1B)
- DYSF (dysferlin)
- EGFR (epidermal growth factor receptor)
- ELF5 (E74 like ETS transcription factor 5)
- EPS8 (EGFR pathway substrate 8, signaling adaptor)
- EVA1B (eva-1 homolog B)
- HSPH1 (heat shock protein family H (Hsp110) member 1)
- IDUA (alpha-L-iduronidase)
- IGFBP1 (insulin like growth factor binding protein 1)
- IGFBP2 (insulin like growth factor binding protein 2)
- IGHM (immunoglobulin heavy constant mu)
- INSL3 (insulin like 3)
- INTS9 (integrator complex subunit 9)
- ITGB3 (integrin subunit beta 3)
- ITSN1 (intersectin 1)
- KIF14 (kinesin family member 14)
- KRIT1 (KRIT1 ankyrin repeat containing)
- L1CAM (L1 cell adhesion molecule)
- LHX1 (LIM homeobox 1)
- MELK (maternal embryonic leucine zipper kinase)
- MKNK1 (MAPK interacting serine/threonine kinase 1)
- NCAPD2 (non-SMC condensin I complex subunit D2)
- NOC2L (NOC2 like nucleolar associated transcriptional repressor)
- NPAS2 (neuronal PAS domain protein 2)
- NPBWR2 (neuropeptides B and W receptor 2)
- NR2F6 (nuclear receptor subfamily 2 group F member 6)
- OPCML (opioid binding protein/cell adhesion molecule like)
- PARD3 (par-3 family cell polarity regulator)
- PGM1 (phosphoglucomutase 1)
- PMP22 (peripheral myelin protein 22)
- PMPCA (peptidase, mitochondrial processing subunit alpha)
- PNLIPRP2 (pancreatic lipase related protein 2 (gene/pseudogene))
- PRPF4 (pre-mRNA splicing tri-snRNP complex factor PRPF4)
- RAB11FIP2 (RAB11 family interacting protein 2)
- RARB (retinoic acid receptor beta)
- RETREG2 (reticulophagy regulator family member 2)
- RNH1 (ribonuclease/angiogenin inhibitor 1)
- RPA2 (replication protein A2)
- RPAP1 (RNA polymerase II associated protein 1)
- SKP1 (S-phase kinase associated protein 1)
- SLCO5A1 (solute carrier organic anion transporter family member 5A1)
- SLF2 (SMC5/6 complex localization factor 2)
- ST3GAL6 (ST3 beta-galactoside alpha-2,3-sialyltransferase 6)
- STK10 (serine/threonine kinase 10)
- TBC1D31 (TBC1 domain family member 31)
